# BRD-K75618633

Organism: Homo sapiens
Source: Harmonizome dataset LINCS L1000 CMAP Chemical Perturbation Consensus Signatures
Set type: small molecule perturbation
Association: gene-small molecule associations by differential expression of gene following small molecule perturbation
Measurement: gene expression by L1000 assay

Increased expression (232):
LPAR2 UBE3C ANKRD49 FAU SNRPF NTF3 MTHFD1 OSM BECN1 RPS20 NDUFS1 RPL22 TSPAN32 FBXL2 RANBP1 IPO5 ATP13A3 PSMB4 CARS2 PPP1R14B UBA52 HBS1L PSMA1 NME1 USP39
SLC26A4 PFDN2 EI24 STT3A S100A14 ARFIP2 TRAK2 RYK ADRB3 CCT4 RPL12 PPP2CB SERTAD2 VRK2 ZNF202 PRUNE1 ANAPC1 C11orf21 ZNF253 HTR1F MPO UCP1 CAPN1 MAK16 COX8A
OR7C1 TRIM25 ANKRD27 MCM4 CYC1 MRPL11 NUP133 CLCN1 LILRA4 NEDD8 GRWD1 HNRNPC PRDM9 BIN2 MCM10 SLIRP GADD45GIP1 EDF1 P2RY2 VIPR2 PRKY CSTA SELL HNRNPL MTNR1A
GAST PSMA7 MAPKAP1 RRAGA TCL1A LSM3 ILK PCID2 CUL4A FGF17 PKMYT1 ARMC6 IRAK3 NUTF2 FLT3 ART1 TIMM22 POLR2F BMP7 APAF1 CDT1 BICDL1 CDC123 PSMB5 ANXA3
ZFY ACP6 SERBP1 MRC2 SMG5 PPP6R3 PTTG3P GP1BA PSMD4 MRGBP HMBS IRAG2 RRP9 KCNJ15 CD33 AZU1 P2RY10 HSPA14 PADI4 AOC4P HMGXB4 CA2 NGDN MAP2K5 NPLOC4
DPAGT1 ATP5F1C KCNS1 LAMC1 CERS2 TMEM126B PDS5B HTR5A HMGN1 TTC4 RAC2 SLC39A4 DCTN6 LMNB2 HEATR6 FAM20B SIPA1L3 HOXA6 SCRN1 PHB1 B4GALT1 GNL3 ATP5PD PSMB3 SP100
LTBP1 MIS18BP1 SMG8 PSMC3 CNGB3 RASGRP3 UBE2NL ABI3BP LTF MNX1 LSM4 RAF1 INPP5A NOL9 UTP20 CABP2 ZNF93 BCL11A PTPRT GMPR2 MS4A3 ELK1 SAE1 SLC1A1 PAX8
PAFAH1B2 PRTN3 MAL GNB3 TRMT112 POP1 RBM15B ARPC5 PTGES2 MYL7 PDE1B SRM ZNF395 FBXO41 HES2 PRCC SNRNP40 LOX NELFCD IKZF4 EYA3 CDHR1 RAD51C UBE2C PSTPIP2
PLAAT2 CCKBR CTSG RNASEH2B RECQL4 IFNA10 TSPOAP1 UCP3 RAB27A ZNF384 PSMD14 CD68 DRD1 ESD TIMM50 S100A7 PUS1 CCRL2 H2AX ZNF335 MRPS12 SDHB PPP1R3A TNNC1 ZNF783
ARPC1A PRDX6 UBE2M CDC42SE1 MYB EDA2R MYOD1

Decreased expression (185):
MID1, CTSF, SPSB1, NCALD, GAREM1, PTGER4, ARHGEF3, PIK3R3, NFIB, THSD7A, IRF2, ANGPTL2, MOCS1, TMEM53, JADE3, ROPN1B, CNTN1, SERINC5, CTNNA2, KHDRBS3, GNPTAB, CDK19, SPON2, EPB41L3, LALBA,
CDH5, KIAA0319L, ETV5, ARHGEF5, KIF16B, TBC1D15, LPP, PCSK5, SPSB3, TBX3, CYB5R2, ST8SIA1, ROBO1, GAPDHS, HOXD1, TBC1D8, ELF5, GRIK2, PTPRH, GOLGB1, GARRE1, PI4K2A, SOX18, SERPINA5, HCCS,
PIK3C2A, WDR45, TACC2, CRYBG3, FAM131A, CYP3A5, SPOCK1, MAGEA11, ABCA5, MMUT, SEZ6L, GID4, ZSCAN18, NUP42, PACSIN2, LEF1, SP2, PTCH1, ANK3, TRIM62, ETV1, YTHDF2, RAMP3, SLC38A7, UBQLN2,
ZNF3, UPP1, PGAP1, CDIPT, EFNB3, CTNS, CXADR, DOCK4, DENND5B, ALDH4A1, TAX1BP1, TRIM9, PAEP, TP53BP1, ZNF586, NAA60, SYNJ2BP, RRAGC, TNMD, EPS8, TRIB2, IGFBP5, MMRN2, HEPH, SPAST,
IL13RA2, ATOSB, GOLPH3, ADGRG6, RAP1GAP, SPATA6, ABCG1, GPM6B, CLOCK, TIAM1, CEP112, CYP4F2, TMEM176B, TUBB2B, ABHD2, ZNF200, ADAP2, SMCP, SUOX, ZNF721, ARG2, LPAR6, MMP12, PRKAB1, ALDOB,
MTUS1, MATN2, CDC42BPB, CFI, PLIN4, ZNF768, ADAM23, ACSF2, GRAMD4, RPAP3, ZW10, ABHD6, LPIN1, PLD1, OCEL1, TBL1X, SLC46A3, SEZ6L2, TTC23, NEDD4L, TERF1, QKI, PRKAR1A, PNPLA3, APEX2,
NPTX2, XPNPEP2, PEG10, ZFHX3, NTRK3, TST, SI, HELZ, TKTL1, BAZ2B, IRS1, SFT2D2, PHACTR4, SEPTIN10, ITGA9, KDM4D, CD14, P3H4, NDRG4, ATF5, CSTF2T, TXLNA, MAST4, WDTC1, IVD,
PRSS16, MAP2, TMX4, MIA3, ERC2, PBLD, YIPF3, MINK1, FBLN5, CRYBG1
